Organism: Homo sapiens
Source: Enrichr library LINCS L1000 Chem Pert Consensus Sigs
Set type: genes differentially expressed after treatment with a drug or compound
Resource: https://maayanlab.cloud/sigcom-lincs/#/Download

Up-regulated or higher (247):
TFB2M, PTGS2, FEZ1, SLC20A1, USP22, RCAN2, RGS16, STUB1, AZGP1, PLAAT3, CPT1A, GAS6, AEBP1, RUFY2, LPAR6, TMEM70, MMP1, NME3, CD58, DDX39A, PSMD12, FUT1, EIF1AX, FEN1, NNMT,
ATP8B1, HSD17B2, AKR1C1, ALOX5, GAREM1, AMPH, USP7, S100A4, POU2AF1, TMEM165, ABCC5, CD320, NR2F6, SSPN, BMP2, GAS1, PCNA, COL16A1, LUM, BGN, ARHGDIB, CILP, COL10A1, BMI1, IGF1R,
IL13RA2, RAP2B, KRT7, KLK11, THAP11, MYH10, KCTD12, GPNMB, ARG2, UTP3, TBC1D9, G0S2, ZBED2, UPK1B, MXRA5, SEPHS2, GPX2, ZC3HAV1, PTS, MAGEA3, GCNT3, FST, PPARG, SPP1, C2CD5,
NPY1R, FIS1, TMEM204, ZBTB20, ENOPH1, LAMA3, CXCL14, MRPL34, POP7, REX1BD, CCN2, MYC, RUNX1, FBLN2, CARD10, RGCC, PDE4A, DNMT1, PPP1R14B, PTGIS, SLC30A1, DSE, LYZ, EMP3, TNFRSF25,
GOLGA8A, DDX3X, TGFBI, DNAJB6, ELAC2, SCAF4, TXNDC9, JMJD6, RABEP2, MAGEA12, CDH11, ANXA10, PIEZO1, MAGEA6, NCOR2, NAT1, SLC7A5, FZD10, CEBPA, WDR6, NOTCH1, HOXC6, JCAD, MICU2, MGAT2,
ING3, TAGLN, ESR1, DKC1, BEX4, PSCA, LAMB3, SUB1, KRT14, HOXA10, UCP2, SLC39A6, CCDC86, FKBP11, SOCS1, S100A8, ELF4, RAB11FIP2, DIPK1A, NXN, GCLM, MLLT11, FGB, ELN, FBLN1,
MED13, STK10, SPON2, INHBA, IRS1, FABP4, CHERP, HOXC10, ZFPM2, MSMB, CAPN2, COMP, ICAM2, MAF, SCGB2A2, TWIST1, S100P, COX7A1, DUSP7, POSTN, GPX3, PPFIA1, CASP10, RUFY3, SLC33A1,
OSBPL10, FABP5, SPINK1, CP, ACADVL, MTCL1, AKR1C2, GLRX2, AKR1C3, PDLIM5, RBM26, CCND2, ECM2, DOCK9, PDGFRL, RNH1, EGR2, TGFB1I1, NRIP1, FAP, CDC45, MRC2, MMP11, HOXB2, RIN2,
DCN, HAUS3, RNF6, IPO13, ACSL1, ADCY9, CA12, ZMPSTE24, PDLIM3, SOCS2, HSPG2, TRIB3, PGF, PYCARD, SMAD7, HSPA1A, ADGRF5, ARMCX1, MICALL2, ASPN, SOWAHC, NPTX2, VPS72, MMP2, ZWINT,
HTRA1, SPCS3, PLCXD1, DNAJB14, CTSK, GDF15, KDM6A, MRPL19, MSANTD2, COXFA4L2, GPATCH2, RTN2, PROCR, AMIGO2, SNAI2, PALLD, MFAP5, FILIP1L, SLC35D1, THBS2, SLC38A1, SRGN

Down-regulated or lower (244):
PDE4B, CKB, DHTKD1, EHF, CEP70, COL18A1, PRF1, CD59, CD9, PADI2, ARG1, PFKL, ALDH6A1, GPR37, EXOC5, KLF9, BPI, CCNB2, LTF, CLEC5A, RAD23B, HSP90AA1, TCL1A, EPHA4, NUDT21,
TAF12, CAPG, ICA1, TSC22D1, YPEL1, BSPRY, OAZ2, SRD5A1, BPHL, SCAMP1, CAPZB, PRAME, AK4, CEACAM8, PTGER4, CYBRD1, CCNB1IP1, DAXX, RPS5, SIRT3, CAMK2N1, PDP1, DYNC1I2, PRG2, MAP2K5,
MCTP1, DCBLD2, TMED3, SERPINI1, RARRES1, GLG1, RPS26, DENND5A, KRT5, SLC4A1, ABLIM1, TTC3, DIRAS3, UNC13B, DDAH2, ADD3, CCR7, IGF2BP3, STOM, RPL36, QDPR, PTX3, CXCL3, CLCA1, CRIP1,
ANG, GMDS, ERAP2, OLFM1, HDGFL3, NIPSNAP1, GDI2, GCA, SELL, RNF5, PNRC1, AHCYL1, COX4I1, GLUL, OARD1, SET, ATP5F1A, ADGRE1, MAL, TREM1, HEBP1, ATP5PD, ST6GALNAC2, EPHX2, GNAS,
IQGAP1, TARBP1, OLFM4, FLOT1, LTA4H, FAM171A1, GASK1B, IFITM2, MMP12, FPR1, SELE, EPHX1, SPINK4, DRC9, LAPTM4B, FABP7, NPC2, TKTL1, PF4, EML4, ETNPPL, IGFBP2, GTF2I, RNF130, PCDH9,
FCN1, TUBA1A, S100A7, FABP1, IFITM3, NEBL, SMC6, AKR7A2, LASP1, SCARB2, DHCR24, DLK1, SLC5A6, MUC2, ECI2, CRABP1, BCL2A1, TCFL5, SKAP2, CCNG1, FAM184A, CLU, TYRP1, KIF1B, PSIP1,
ADAM10, ALDH5A1, NMU, CST7, EPAS1, PGAP3, DEFA4, PRKCA, SLC27A2, ZFP36L1, MPO, RHOB, OSMR, F3, MAP4K4, SCYL2, PCCA, PPIG, CARMIL1, PRDX6, BEX3, MMP8, PELI2, GANAB, MS4A1,
ENO1, GALNT12, PMEL, PSME1, MSMO1, MGST3, CLC, ESD, EFEMP1, FYB1, ADCY3, MAP7, MT1HL1, AUTS2, DUSP1, CAVIN2, F13A1, CXCL2, CAPRIN1, MLF1, ENPP2, CCT4, WLS, DIAPH2, SERBP1,
NBL1, HIPK3, PI3, MS4A3, MAPK1, GSN, GNA13, RUBCNL, AKR7A3, SRC, BIN1, BCL11A, CXADR, PEA15, IFITM1, CHCHD2, WASF2, BCL6, COCH, PCYOX1, PPBP, TAL1, CDH3, GSTZ1, AGPAT1,
TFPI, ALCAM, GLO1, HAUS4, PIK3C3, KCNJ2, NRGN, TGFBR2, MEF2C, PAIP2B, TUBB2A, BBOX1, GGH, GPM6B, TMOD3, MGAM, PTP4A1, ITGB3, TNFSF10

Gene set: Primaquine
